CPC006 A549 6H-dorsomorphin dihydrochloride-10.0
Homo sapiens, Enrichr library LINCS L1000 Chem Pert

Set type: genes differentially expressed after treatment with a drug or compound
Resource: https://clue.io/

Up-regulated or higher (180):
ABCE1 ABI2 ABI3BP ACAA2 ADAM17 ADCY9 ADCYAP1 AGER AHCYL2 AKT3 ALDH7A1 ALOX5AP ALPK1 AMDHD2 APOOL ARHGAP28 ARHGAP33 ARHGAP35 ARL4C ASAP3 ASCC1 ATP11A ATP2A3 ATP2B1 ATP6V0A1
ATP6V0E1 ATXN2L BABAM2 BCLAF1 BEX4 BTG1 C11orf71 C21orf91 C2orf68 C2orf72 C6orf47 CA4 CARMIL1 CASP10 CASP8 CBFA2T2 CBLL1 CCDC59 CCDC91 CCDC92 CCND2 CD55 CDC45 CDH6 CEP104
CEP68 CEP76 CLCN4 CLCNKB CLDN7 CLU COPS8 COPZ1 CYP1A2 DBP DCAF11 DCSTAMP DDB1 DDB2 DDIT4 DDX31 DECR2 DEFB1 DLGAP2 DNASE2 DTNA DYRK2 EDEM3 EFR3B EI24
EN1 ENPP4 ENSA ENTPD4 ERG ETF1 FAIM FAM149B1 FASTKD1 FBXO24 FN1 FRZB GYG1 H2BC4 HAVCR1 HDAC6 HDGFL3 HGD HIC2 HMBS HOXB8 HSPG2 HUNK HUS1 IFNA14
IFNGR1 IFT81 IGHM IL12A IL16 IL22RA1 INKA2 INPP5B ITGA10 ITGA2B ITGB4 ITIH4 JPT2 JUN KCNK15 KDM4C KIR3DL1 KLHL20 KLHL26 KLK13 KRT19P2 LAMB4 MAGOHB MAP4K5 MAPKBP1
MEAK7 MIA2 MTMR7 NABP1 NBR1 NCR3 NHLRC2 NOS2 NOTCH1 NPHS1 NPHS2 NR3C1 NR3C2 NR4A2 NRP1 NRSN2 NTRK2 ODR4 OR10J1 PGRMC1 PKP3 PNOC PNP PPM1G PPP1R9A
PRCP PROM1 PRPSAP2 PTMA PTPN18 PTPRC PUM3 RAD50 RBFOX1 RIPOR1 RNF19B RPAIN SYNRG SZRD1 TAF1A TAF4 TBC1D1 TFPI TGM2 TM4SF1 TMPRSS3 TRIM13 UBQLN2 ULK2 WASHC3
ZBTB24 ZWILCH ZWINT ZXDB ZXDC

Down-regulated or lower (175):
SRPK3, CHIC2, DBI, AKAP13, FOLH1, GPR31, RFX5, CEACAM1, RFX1, PHKG2, CIB2, DDX3X, LYRM1, CDC25B, PUM2, CTSH, APBB2, HFE, PLSCR4, HLA-B, SNHG20, PVRIG, CACNA1I, GNA12, ANGEL2,
NENF, CD63, SRC, MELK, GPX7, WASHC5, CD84, NUP93, GHITM, ATP2C1, DCAF8, SEC61A2, PTK2B, CASP3, CENPM, GOLGA7, DEGS1, CDC42, RPL18, CYB561, ANXA5, FLOT1, ARL1, PTPRK, GADD45A,
HOXD10, DIAPH1, ADCK2, HS3ST1, HSP90AB1, DHRS2, USP6NL, CCN2, SATB1, GNG11, DEPDC5, RECK, C12orf43, SLC29A1, PCM1, ARHGAP25, AGK, MAPKAPK2, DDX19A, EPO, QTMAN, DPM3, PRB1, OR7C1, ZNF586,
INPP1, KPNA6, CNDP2, ERVMER34-1, GEMIN4, PLS3, ICAM3, RFPL2, DPYD, TSR3, CCNT2, PLAAT1, EDNRB, DOCK6, SPINK2, RPN1, PLXNB1, HROB, EIF4A1, CFLAR, NOSIP, PLOD2, CCT8, AUH, FAM162A,
JMJD6, ELK4, PTPRA, STAT1, RALA, DNAJA3, EGFR, PRDX6, HSPH1, LOC100505960, AVPR1A, CTSD, ACTN2, ACTR5, CENPC, AHNAK, FGL2, EIF2B1, GNAS, TIMM9, DMAC2L, STAT5B, SDHB, EML3, PPID,
PPIB, ANKHD1, HAND2, MYO10, LIPA, DAGLA, NRAS, SOX11, PSMC6, DPP3, KPNB1, OXA1L, SIKE1, CLDN11, WDR26, SESN1, PPIC, ZNF365, USP14, CHM, HSD17B11, SLC38A6, ANO2, AQP3, DNAJC12,
RAB3GAP1, ESPL1, AKR1C1, DSCR4, ERC2, ASB1, SOD2, ADAM11, ACAA1, GDI2, ATP8B4, CSRP1, GOSR2, BLOC1S1, FANCI, CACNB3, ATRN, PLSCR2, FPR3, CBR3, COL8A1, KHDC4, FBXW12, FKBP4, FOXO4
